Organism: Homo sapiens
Source: Enrichr library LINCS L1000 Chem Pert
Set type: genes differentially expressed after treatment with a drug or compound
Resource: https://clue.io/

Up-regulated or higher (13):
BMP3, DDR2, CCNC, CD59, OGDH, KRT31, AKR1A1, DSG2, C6orf62, GPR176, AKIRIN2-AS1, NPAS2, HNRNPR

Down-regulated or lower (27):
ADRA1A, AK2, ALG12, AP1M2, CAMSAP2, CASKIN2, CBLL1, CEP97, CLN3, CLN5, COG7, DBH, DTX2, EDAR, FEV, GAP43, IFNW1, IL1B, KLHL27, MBNL1, PLSCR1, SLC25A46, SPINK2, TRIB1, TRIB3,
TSPAN3, UTP25

Gene list: CPC016 HT29 6H-h-9 dihydrochloride-10.0
